Gene list: BB-04-TN61_0.01uM
Species: Homo sapiens
Database: Harmonizome dataset NIBR DRUG-seq U2OS MoA Box Gene Expression Profiles
Description: Dose=0.01uM, Cloperastine (Novartis, 2805)
Link: https://pubchem.ncbi.nlm.nih.gov/compound/2805
Set type: drug perturbation
Association: gene-drug perturbation associations by differential expression of gene following drug perturbation
Measurement: gene expression by RNA-seq

Increased expression (1):
RPLP1

Decreased expression (2):
RPL11, CDC20
